CPC006 RMGI 6H-tgx-115-160.0
Homo sapiens, Enrichr library LINCS L1000 Chem Pert

Set type: genes differentially expressed after treatment with a drug or compound
Resource: https://clue.io/

Up-regulated or higher (62):
- ADCY3 (adenylate cyclase 3)
- AGK (acylglycerol kinase)
- AGO2 (argonaute RISC catalytic component 2)
- AIPL1 (AIP like 1 HSP90 co-chaperone)
- AKAP8L (A-kinase anchoring protein 8 like)
- ALDH7A1 (aldehyde dehydrogenase 7 family member A1)
- AMDHD2 (amidohydrolase domain containing 2)
- APIP (APAF1 interacting protein)
- APOBEC3A (apolipoprotein B mRNA editing enzyme catalytic subunit 3A)
- APOF (apolipoprotein F)
- ARID1A (AT-rich interaction domain 1A)
- ARMH3 (armadillo like helical domain containing 3)
- ASB8 (ankyrin repeat and SOCS box containing 8)
- ATP2C1 (ATPase secretory pathway Ca2+ transporting 1)
- C5 (complement C5)
- CAPN10 (calpain 10)
- CBLL1 (Cbl proto-oncogene like 1)
- CCDC85B (coiled-coil domain containing 85B)
- CCKBR (cholecystokinin B receptor)
- CGGBP1 (CGG triplet repeat binding protein 1)
- CGREF1 (cell growth regulator with EF-hand domain 1)
- CKB (creatine kinase B)
- COL19A1 (collagen type XIX alpha 1 chain)
- COQ8A (coenzyme Q8A)
- CPA2 (carboxypeptidase A2)
- CYTH1 (cytohesin 1)
- DBP (D-box binding PAR bZIP transcription factor)
- DDX19A (DEAD-box helicase 19A)
- DENR (density regulated re-initiation and release factor)
- DERA (deoxyribose-phosphate aldolase)
- DGAT1 (diacylglycerol O-acyltransferase 1)
- DHX9 (DExH-box helicase 9)
- DNAH3 (dynein axonemal heavy chain 3)
- DRD1 (dopamine receptor D1)
- EBNA1BP2 (EBNA1 binding protein 2)
- EBP (EBP cholestenol delta-isomerase)
- ECH1 (enoyl-CoA hydratase 1)
- ERAP1 (endoplasmic reticulum aminopeptidase 1)
- FCGR2A (Fc gamma receptor IIa)
- FDFT1 (farnesyl-diphosphate farnesyltransferase 1)
- FLNA (filamin A)
- FLT1 (fms related receptor tyrosine kinase 1)
- GP2 (glycoprotein 2)
- HIGD1B (HIG1 hypoxia inducible domain family member 1B)
- IGF2BP2 (insulin like growth factor 2 mRNA binding protein 2)
- KCNF1 (potassium voltage-gated channel modifier subfamily F member 1)
- LDOC1 (LDOC1 regulator of NFKB signaling)
- LGI1 (leucine rich glioma inactivated 1)
- LRPAP1 (LDL receptor related protein associated protein 1)
- NPHP4 (nephrocystin 4)
- NPHS1 (NPHS1 adhesion molecule, nephrin)
- NPM1 (nucleophosmin 1)
- NPM3 (nucleophosmin/nucleoplasmin 3)
- NPRL3 (NPR3 like, GATOR1 complex subunit)
- NPY (neuropeptide Y)
- PKIG (cAMP-dependent protein kinase inhibitor gamma)
- PRAF2 (PRA1 domain family member 2)
- PTGES (prostaglandin E synthase)
- PTPN12 (protein tyrosine phosphatase non-receptor type 12)
- XK (X-linked Kx blood group antigen, Kell and VPS13A binding protein)
- XPO7 (exportin 7)
- ZNF821 (zinc finger protein 821)

Down-regulated or lower (51):
- ITIH4 (inter-alpha-trypsin inhibitor heavy chain 4)
- ERVMER34-1 (endogenous retrovirus group MER34 member 1, envelope)
- LONP2 (lon peptidase 2, peroxisomal)
- AMZ2 (archaelysin family metallopeptidase 2)
- CNOT6 (CCR4-NOT transcription complex subunit 6)
- CUL4B (cullin 4B)
- PWP1 (PWP1 homolog, endonuclein)
- DPY19L2P2 (DPY19L2 pseudogene 2)
- HRC (histidine rich calcium binding protein)
- PVR (PVR cell adhesion molecule)
- CFAP68 (cilia and flagella associated protein 68)
- NPR2 (natriuretic peptide receptor 2)
- FKBP4 (FKBP prolyl isomerase 4)
- SEC22B (SEC22 homolog B, vesicle trafficking protein)
- CHMP6 (charged multivesicular body protein 6)
- TNK2 (tyrosine kinase non receptor 2)
- PVALB (parvalbumin)
- IGFBP1 (insulin like growth factor binding protein 1)
- LPGAT1 (lysophosphatidylglycerol acyltransferase 1)
- TIPARP (TCDD inducible poly(ADP-ribose) polymerase)
- KRT31 (keratin 31)
- KNOP1 (lysine rich nucleolar protein 1)
- CACNB1 (calcium voltage-gated channel auxiliary subunit beta 1)
- SMYD3 (SET and MYND domain containing 3)
- FAM149B1 (family with sequence similarity 149 member B1)
- EED (embryonic ectoderm development)
- MYO1F (myosin IF)
- CDC14B (cell division cycle 14B)
- BMP1 (bone morphogenetic protein 1)
- GYG2 (glycogenin 2)
- RREB1 (ras responsive element binding protein 1)
- CEP72 (centrosomal protein 72)
- GAA (alpha glucosidase)
- AP1M2 (adaptor related protein complex 1 subunit mu 2)
- PRDX6 (peroxiredoxin 6)
- INTS3 (integrator complex subunit 3)
- EML3 (EMAP like 3)
- COL10A1 (collagen type X alpha 1 chain)
- RUVBL1 (RuvB like AAA ATPase 1)
- ADAP2 (ArfGAP with dual PH domains 2)
- CDH4 (cadherin 4)
- ADCY2 (adenylate cyclase 2)
- ANAPC5 (anaphase promoting complex subunit 5)
- DNPH1 (2'-deoxynucleoside 5'-phosphate N-hydrolase 1)
- RFX5 (regulatory factor X5)
- CRIPT (CXXC repeat containing interactor of PDZ3 domain)
- KCND3 (potassium voltage-gated channel subfamily D member 3)
- SH3BP5 (SH3 domain binding protein 5)
- AOX1 (aldehyde oxidase 1)
- ADGRE5 (adhesion G protein-coupled receptor E5)
- ATXN1 (ataxin 1)
